# 18β-Glycyrrhetinic acid_J82

Organism: Homo sapiens
Source: Harmonizome dataset Tahoe Therapeutics Tahoe 100M Perturbation Atlas
Set type: drug perturbation
Association: gene-drug perturbation associations by differential expression of gene following drug perturbation
Measurement: gene expression by RNA-seq

18β-Glycyrrhetinic acid perturbation in J82 cell line (Tahoe Therapeutics)

Increased expression (100):
- MT2A (metallothionein 2A)
- PLOD2 (procollagen-lysine,2-oxoglutarate 5-dioxygenase 2)
- HSP90AA1 (heat shock protein 90 alpha family class A member 1)
- LDHA (lactate dehydrogenase A)
- NEDD4L (NEDD4 like E3 ubiquitin protein ligase)
- PALM2AKAP2 (PALM2 and AKAP2 fusion)
- NDRG1 (N-myc downstream regulated 1)
- PODXL (podocalyxin like)
- SERPINE1 (serpin family E member 1)
- CD44 (CD44 molecule (IN blood group))
- INTS6 (integrator complex subunit 6)
- AKAP12 (A-kinase anchoring protein 12)
- B2M (beta-2-microglobulin)
- ZNF841 (zinc finger protein 841)
- RPL23 (ribosomal protein L23)
- ASAP1 (ArfGAP with SH3 domain, ankyrin repeat and PH domain 1)
- EXT1 (exostosin glycosyltransferase 1)
- SLIT2 (slit guidance ligand 2)
- RPS3 (ribosomal protein S3)
- CD59 (CD59 molecule (CD59 blood group))
- BASP1 (brain abundant membrane attached signal protein 1)
- CALM1 (calmodulin 1)
- CAVIN1 (caveolae associated protein 1)
- ENO1 (enolase 1)
- RPL12 (ribosomal protein L12)
- TLE4 (TLE family member 4, transcriptional corepressor)
- ZSWIM6 (zinc finger SWIM-type containing 6)
- HIVEP2 (HIVEP zinc finger 2)
- RPS12 (ribosomal protein S12)
- TUBB4B (tubulin beta 4B class IVb)
- HLA-A (major histocompatibility complex, class I, A)
- TPI1 (triosephosphate isomerase 1)
- HUWE1 (HECT, UBA and WWE domain containing E3 ubiquitin protein ligase 1)
- RACK1 (receptor for activated C kinase 1)
- CSNK1A1 (casein kinase 1 alpha 1)
- NPM1 (nucleophosmin 1)
- RPL26 (ribosomal protein L26)
- DHX36 (DEAH-box helicase 36)
- IMMP2L (inner mitochondrial membrane peptidase subunit 2)
- TNFAIP3 (TNF alpha induced protein 3)
- PTPRF (protein tyrosine phosphatase receptor type F)
- NAP1L1 (nucleosome assembly protein 1 like 1)
- PDLIM5 (PDZ and LIM domain 5)
- ITGA2 (integrin subunit alpha 2)
- RPL9 (ribosomal protein L9)
- CAP1 (cyclase associated actin cytoskeleton regulatory protein 1)
- SMAD3 (SMAD family member 3)
- MICAL2 (microtubule associated monooxygenase, calponin and LIM domain containing 2)
- FLNB (filamin B)
- ABL2 (ABL proto-oncogene 2, non-receptor tyrosine kinase)
- FAM107B (family with sequence similarity 107 member B)
- PRPF40A (pre-mRNA processing factor 40A)
- ABTB2 (ankyrin repeat and BTB domain containing 2)
- NFKBIZ (NFKB inhibitor zeta)
- MBNL1 (muscleblind like splicing regulator 1)
- RALGAPA2 (Ral GTPase activating protein catalytic subunit alpha 2)
- IRS2 (insulin receptor substrate 2)
- NACA (nascent polypeptide associated complex subunit alpha)
- EIF4G3 (eukaryotic translation initiation factor 4 gamma 3)
- ANGPTL4 (angiopoietin like 4)
- EZR (ezrin)
- BRWD1 (bromodomain and WD repeat domain containing 1)
- SLC4A7 (solute carrier family 4 member 7)
- PSMD2 (proteasome 26S subunit ubiquitin receptor, non-ATPase 2)
- RPS17 (ribosomal protein S17)
- SFTPA2 (surfactant protein A2)
- HYCC1 (hyccin PI4KA lipid kinase complex subunit 1)
- MAP4K4 (mitogen-activated protein kinase kinase kinase kinase 4)
- APLP2 (amyloid beta precursor like protein 2)
- CTNNA1 (catenin alpha 1)
- PUM1 (pumilio RNA binding family member 1)
- HNRNPH1 (heterogeneous nuclear ribonucleoprotein H1)
- RPL18 (ribosomal protein L18)
- DCBLD2 (discoidin, CUB and LCCL domain containing 2)
- LOX (lysyl oxidase)
- GMDS (GDP-mannose 4,6-dehydratase)
- CENPU (centromere protein U)
- COL12A1 (collagen type XII alpha 1 chain)
- RAPGEF6 (Rap guanine nucleotide exchange factor 6)
- SPOCK1 (SPARC (osteonectin), cwcv and kazal like domains proteoglycan 1)
- DSCAM (DS cell adhesion molecule)
- ENO2 (enolase 2)
- DST (dystonin)
- ZCCHC7 (zinc finger CCHC-type containing 7)
- ASCC3 (activating signal cointegrator 1 complex subunit 3)
- VPS13B (vacuolar protein sorting 13 homolog B)
- SH3RF1 (SH3 domain containing ring finger 1)
- TPP2 (tripeptidyl peptidase 2)
- SYNE2 (spectrin repeat containing nuclear envelope protein 2)
- SP100 (SP100 nuclear body protein)
- EXOC4 (exocyst complex component 4)
- MAPK8 (mitogen-activated protein kinase 8)
- RPL37A (ribosomal protein L37a)
- SEMA3C (semaphorin 3C)
- DNAJC3 (DnaJ heat shock protein family (Hsp40) member C3)
- MYL12A (myosin light chain 12A)
- STARD13 (StAR related lipid transfer domain containing 13)
- ARIH1 (ariadne RBR E3 ubiquitin protein ligase 1)
- SFPQ (splicing factor proline and glutamine rich)
- SIPA1L1 (signal induced proliferation associated 1 like 1)

Decreased expression (100):
- FN1 (fibronectin 1)
- GAPDH (glyceraldehyde-3-phosphate dehydrogenase)
- HSP90B1 (heat shock protein 90 beta family member 1)
- NALF1 (NALCN channel auxiliary factor 1)
- HLA-B (major histocompatibility complex, class I, B)
- ABI3BP (ABI family member 3 binding protein)
- IGFBP3 (insulin like growth factor binding protein 3)
- HSPA5 (heat shock protein family A (Hsp70) member 5)
- UGCG (UDP-glucose ceramide glucosyltransferase)
- PDIA3 (protein disulfide isomerase family A member 3)
- PABPC1 (poly(A) binding protein cytoplasmic 1)
- DEK (DEK proto-oncogene)
- MARCKS (myristoylated alanine rich protein kinase C substrate)
- CANX (calnexin)
- PTMA (prothymosin alpha)
- TPM1 (tropomyosin 1)
- POSTN (periostin)
- FTL (ferritin light chain)
- FTH1 (ferritin heavy chain 1)
- ACTG1 (actin gamma 1)
- UBA6 (ubiquitin like modifier activating enzyme 6)
- DLG1 (discs large MAGUK scaffold protein 1)
- SULF1 (sulfatase 1)
- SLC12A8 (solute carrier family 12 member 8)
- PLCB4 (phospholipase C beta 4)
- TPM4 (tropomyosin 4)
- TMSB4X (thymosin beta 4 X-linked)
- NUCKS1 (nuclear casein kinase and cyclin dependent kinase substrate 1)
- KRT7 (keratin 7)
- CALR (calreticulin)
- GOLGA4 (golgin A4)
- SBF2 (SET binding factor 2)
- FNDC3B (fibronectin type III domain containing 3B)
- F3 (coagulation factor III, tissue factor)
- SEMA5A (semaphorin 5A)
- CTSD (cathepsin D)
- PFN1 (profilin 1)
- TRIO (trio Rho guanine nucleotide exchange factor)
- MAP4 (microtubule associated protein 4)
- HSP90AB1 (heat shock protein 90 alpha family class B member 1)
- KPNB1 (karyopherin subunit beta 1)
- POTEF (POTE ankyrin domain family member F)
- VIM (vimentin)
- HMGB1 (high mobility group box 1)
- S100A6 (S100 calcium binding protein A6)
- CCDC80 (coiled-coil domain containing 80)
- PHACTR1 (phosphatase and actin regulator 1)
- UBE2K (ubiquitin conjugating enzyme E2 K)
- INSIG1 (insulin induced gene 1)
- RBPJ (recombination signal binding protein for immunoglobulin kappa J region)
- ADAM9 (ADAM metallopeptidase domain 9)
- SIPA1L3 (signal induced proliferation associated 1 like 3)
- RHOBTB3 (Rho related BTB domain containing 3)
- MMP12 (matrix metallopeptidase 12)
- PKM (pyruvate kinase M1/2)
- ABCA1 (ATP binding cassette subfamily A member 1)
- STMN1 (stathmin 1)
- TXNRD1 (thioredoxin reductase 1)
- P4HB (prolyl 4-hydroxylase subunit beta)
- TUBB (tubulin beta class I)
- NPEPPS (aminopeptidase puromycin sensitive)
- RNF168 (ring finger protein 168)
- CCBE1 (collagen and calcium binding EGF domains 1)
- SETD5 (SET domain containing 5)
- ZMYND8 (zinc finger MYND-type containing 8)
- S100A10 (S100 calcium binding protein A10)
- CCNL1 (cyclin L1)
- TMEM178B (transmembrane protein 178B)
- WAC (WW domain containing adaptor with coiled-coil)
- COPA (coat protein complex I subunit alpha)
- RAB7A (RAB7A, member RAS oncogene family)
- TPM3 (tropomyosin 3)
- MAP1B (microtubule associated protein 1B)
- KHDRBS1 (KH RNA binding domain containing, signal transduction associated 1)
- NUP153 (nucleoporin 153)
- UBC (ubiquitin C)
- STAU1 (staufen double-stranded RNA binding protein 1)
- MYO9B (myosin IXB)
- CSE1L (chromosome segregation 1 like)
- IGFBP5 (insulin like growth factor binding protein 5)
- RPL35A (ribosomal protein L35a)
- ADAMTS6 (ADAM metallopeptidase with thrombospondin type 1 motif 6)
- CUX1 (cut like homeobox 1)
- TRAM1 (translocation associated membrane protein 1)
- RAP1B (RAP1B, member of RAS oncogene family)
- PDE1C (phosphodiesterase 1C)
- TAF15 (TATA-box binding protein associated factor 15)
- MARK3 (microtubule affinity regulating kinase 3)
- ERO1A (endoplasmic reticulum oxidoreductase 1 alpha)
- COL5A2 (collagen type V alpha 2 chain)
- NCOR2 (nuclear receptor corepressor 2)
- MARCHF7 (membrane associated ring-CH-type finger 7)
- RPS13 (ribosomal protein S13)
- BMPR2 (bone morphogenetic protein receptor type 2)
- ASH1L (ASH1 like histone lysine methyltransferase)
- CCT6A (chaperonin containing TCP1 subunit 6A)
- NAV1 (neuron navigator 1)
- MPZL1 (myelin protein zero like 1)
- GGNBP2 (gametogenetin binding protein 2)
- IBTK (inhibitor of Bruton tyrosine kinase)
